Gene set: Genes Changed In ESdM Microglia Vs Primary Microglia PMID23832717
Species: Mus musculus
Database: Enrichr library HDSigDB Mouse 2021
Study: PMID:23832717
Set type: gene signatures collected for Huntington's disease research
Resource: https://www.hdinhd.org/

Genes (105):
Acod1, Aicda, Apoe, Arhgap44, Arhgef2, Arrdc4, Batf2, Bcl6, Btg1, C1qb, C3, Casp4, Ccl2, Ccl3, Ccl4, Ccl5, Ccnd1, Cd274, Cd40, Cd52, Cd74, Cish, Clk1, Cpe, Csf1,
Csf1r, Cxcl10, Cxcl9, Dnajc6, Dusp1, Eps8, Fdps, Fos, Furin, Gas7, Gbp2b, Gbp5, Glipr2, Glrx, Hcar2, Hk3, Hnrnpdl, Hp, Icam1, Id1, Ier3, Ifit2, Ifit3, Ifitm1, Ifitm2,
Igf1, Irf1, Irf8, Isg15, Kcnk6, Lat2, Lgals3bp, Lipa, Lmna, Mlkl, mt-Nd4l, mt-Nd5, Myadml2, Nabp1, Neat1, Nupr1, Parp14, Pfpl, Phykpl, Pml, Prkar2b, Psmb10, Psmb9, Psme1, Rnf19b,
Rnf213, S100a11, Samd9l, Samhd1, Slamf8, Slc11a1, Slc38a2, Socs2, Socs3, Spata13, Srpk3, Stx11, Tap1, Tfrc, Tmem273, Tmem51, Tmem53, Tnfsf13b, Tpcn1, Trafd1, Trex1, Triobp, Tspo, Ugt1a9, Upp1,
Usp18, Vim, Xpr1, Yipf7, Zyx
